Gene set: CALM1
Species: Homo sapiens
Database: Harmonizome dataset CM4AI KOLF21J CRISPRi Gene Perturbation Atlas
Description: calmodulin 1 (phosphorylase kinase, delta). This gene encodes a member of the EF-hand calcium-binding protein family. It is one of three genes which encode an identical calcium binding protein which is one of the four subunits of phosphorylase kinase. Two pseudogenes have been identified on chromosome 7 and X. Multiple transcript variants encoding different isoforms have been found for this gene.[provided by RefSeq, Oct 2009] (NCBI Entrez Gene Database, 801)
Set type: gene perturbation
Association: gene-gene perturbation associations by differential expression of gene A following perturbation of gene B
Measurement: gene expression by RNA-seq

Increased expression (244):
TAS2R9, TP73, VWA5B2, COLEC10, OR52A5, IL22RA2, PDIA2, PCDHB4, ELMO3, DPEP2, PGBDF, RASSF10, CHRNG, CDH6, COL19A1, NDRG2, NDRG1, SBK3, GJA5, SLC6A18, ENPP4, ALB, TXLNB, CARD16, VTN,
DSG3, FAM156B, LRG1, S100A7, ATOH1, LGALS2, CPLX1, GYS2, TPPP, EPHB3, NR4A3, KRTAP5-9, FGF8, TPRX1, CX3CR1, PRSS36, GABRA4, TRIM74, TCAF2, ARHGEF15, TRPV3, MS4A15, KIAA2012, PSCA, CPB1,
CPB2, F2, SCIN, TAS2R5, LOC124900192, FIMP1, TAF9B, PLCZ1, RPS5, MYPN, IMPG1, ZNF705D, KL, OSTN, SLC22A8, SYT15, ST6GALNAC1, ZNF70, OR9H1, ANKRD42-DT, KIF1C-AS1, PNMA8C, GREP1, POU2AF2, ITPRID1,
PLAAT4, P3R3URF, DERPC, SQOR, LRRN4CL, HNF1B, WDR93, C3orf80, CLIP4, MAL, VSX2, NXPE1, CCDC17, C1orf87, PCDHB11, SPDYE6, ZNF99, HBA2, CKM, IDO2, SAMD11, VCX3B, C7orf57, PRR4, PIWIL3,
MYOT, TBX3, SLAMF1, TMCO2, TMEM235, NR1I3, SLC22A16, BRDT, SERINC4, NIPAL4, AGGF1, SLC6A12, TMED6, HTR1E, HUS1B, ALDH3B2, TRIM50, CCDC27, WFDC8, BPIFB4, KAZALD1, NOG, RGS11, CEBPE, CDC20B,
GPR12, UBQLNL, CRYBB3, CXCR6, CTAGE4, IL21R, ENTPD3, TMBIM6, EVPLL, B4GALNT1, GPR61, CDH22, TSPAN19, RIPK3, GPR149, SERPINB3, ADCY4, LAMB4, ZNF835, DMRT1, SCNN1B, AMH, LMOD2, GATA4, P2RY10,
RASGRP3, MUC13, CWH43, PTPN22, CTXN2, ITGA10, EPHA5, CRTAM, RSAD2, AMDHD1, GH1, FIGLA, AMER3, ACKR2, ALOX15B, TBC1D26, HSPB9, ZMYND12, CHRM4, NOS2, EIF3E, TMPRSS12, ATP6V0D2, MSLN, BIN2,
MAGEL2, GALNT15, PADI1, NLRP3, NLRP9, DCAF12L2, ESAM, APOA5, SERPIND1, APOF, CD22, FNDC9, GP1BB, RPL19, GARNL3, IFT57, C1orf167, FER1L6, GPR34, NR1D2, MYPOP, ADPRM, SIRT3, TMEM54, DHX33,
GDPGP1, OSBPL11, ELOVL1, CHMP3, ERP44, ELOA, TASP1, YAE1, KDELR2, ARHGEF38, CSNK1E, SPIRE2, NCOA5, C4orf33, ANO3, RTN3, RPS8, GALNT6, SLC25A3, KPNA1, RPL5, EFCAB8, NUDT2, OBSCN, SLC7A10,
TRAPPC12, BDNF, GLI1, ZNF292, TUBA1C, UQCC3, CTDSPL2, UBE2C, SRI, NME7, ZNF668, HIRA, DFFA, TBC1D14, JPT1, LY6G5B, LAPTM4B, PLOD1, TMEM109

Decreased expression (110):
- NT5E (5'-nucleotidase ecto)
- AKAP14 (A-kinase anchoring protein 14)
- HHIP (hedgehog interacting protein)
- SLC5A9 (solute carrier family 5 member 9)
- C17orf107 (chromosome 17 open reading frame 107)
- BMX (BMX non-receptor tyrosine kinase)
- ALAS2 (5'-aminolevulinate synthase 2)
- NACAD (NAC alpha domain containing)
- FAM3D (FAM3 metabolism regulating signaling molecule D)
- SLC35D3 (solute carrier family 35 member D3)
- SMKR1 (small lysine rich protein 1)
- GIP (gastric inhibitory polypeptide)
- TMIGD3 (transmembrane and immunoglobulin domain containing 3)
- COL15A1 (collagen type XV alpha 1 chain)
- VPREB3 (V-set pre-B cell surrogate light chain 3)
- GUCY2F (guanylate cyclase 2F, retinal)
- LYNX1 (Ly6/neurotoxin 1)
- MYO9B (myosin IXB)
- SPDYE2B (speedy/RINGO cell cycle regulator family member E2B)
- ASB16 (ankyrin repeat and SOCS box containing 16)
- EXOC6B (exocyst complex component 6B)
- MID2 (midline 2)
- PRELP (proline and arginine rich end leucine rich repeat protein)
- CERKL (CERK like autophagy regulator)
- PRR16 (proline rich 16)
- PRR19 (proline rich 19)
- CNGA1 (cyclic nucleotide gated channel subunit alpha 1)
- DAPL1 (death associated protein like 1)
- ANKDD1B (ankyrin repeat and death domain containing 1B)
- NGEF (neuronal guanine nucleotide exchange factor)
- IGSF22 (immunoglobulin superfamily member 22)
- KCNA7 (potassium voltage-gated channel subfamily A member 7)
- SLC22A2 (solute carrier family 22 member 2)
- PDE4C (phosphodiesterase 4C)
- DLEC1 (DLEC1 cilia and flagella associated protein)
- ABCB5 (ATP binding cassette subfamily B member 5)
- USP35 (ubiquitin specific peptidase 35)
- EPHA10 (EPH receptor A10)
- KLK6 (kallikrein related peptidase 6)
- PXDC1 (PX domain containing 1)
- TEX11 (testis expressed 11)
- CD52 (CD52 molecule)
- COX6A2 (cytochrome c oxidase subunit 6A2)
- PLEKHN1 (pleckstrin homology domain containing N1)
- TMEM139 (transmembrane protein 139)
- FRRS1L (ferric chelate reductase 1 like)
- MELTF (melanotransferrin)
- CALM1 (calmodulin 1)
- SH2D5 (SH2 domain containing 5)
- STRADB (STE20 related adaptor beta)
- PTPRJ (protein tyrosine phosphatase receptor type J)
- SOCS1 (suppressor of cytokine signaling 1)
- RETSAT (retinol saturase)
- RASA2 (RAS p21 protein activator 2)
- TCL1B (TCL1 family AKT coactivator B)
- PTK2 (protein tyrosine kinase 2)
- MCL1 (MCL1 apoptosis regulator, BCL2 family member)
- BTBD18 (BTB domain containing 18)
- SGSH (N-sulfoglucosamine sulfohydrolase)
- SLC35A2 (solute carrier family 35 member A2)
- RIOK1 (RIO kinase 1)
- SF3B1 (splicing factor 3b subunit 1)
- PNPLA7 (patatin like domain 7, lysophospholipase)
- SLCO6A1 (solute carrier organic anion transporter family member 6A1)
- NSMCE2 (NSE2 SUMO ligase component of SMC5/6 complex)
- ASPN (asporin)
- NAPEPLD (N-acyl phosphatidylethanolamine phospholipase D)
- AR (androgen receptor)
- ZNF189 (zinc finger protein 189)
- CD200R1 (CD200 receptor 1)
- LRRC47 (leucine rich repeat containing 47)
- DUS3L (dihydrouridine synthase 3 like)
- ADGRL3 (adhesion G protein-coupled receptor L3)
- PRMT7 (protein arginine methyltransferase 7)
- CHMP4C (charged multivesicular body protein 4C)
- NR2C2AP (nuclear receptor 2C2 associated protein)
- LMNB2 (lamin B2)
- WWC3 (WWC family member 3)
- SH3RF3 (SH3 domain containing ring finger 3)
- UNC13B (unc-13 homolog B)
- SEPTIN11 (septin 11)
- WDR25 (WD repeat domain 25)
- DCDC2 (doublecortin domain containing 2)
- UBR5 (ubiquitin protein ligase E3 component n-recognin 5)
- CCR6 (C-C motif chemokine receptor 6)
- AKAP12 (A-kinase anchoring protein 12)
- OGFOD2 (2-oxoglutarate and iron dependent oxygenase domain containing 2)
- INA (internexin neuronal intermediate filament protein alpha)
- PRKX (protein kinase cAMP-dependent X-linked catalytic subunit)
- NPAS2 (neuronal PAS domain protein 2)
- EXOSC4 (exosome component 4)
- FARSA (phenylalanyl-tRNA synthetase subunit alpha)
- SEMA6D (semaphorin 6D)
- C8orf58 (chromosome 8 open reading frame 58)
- ZNF337 (zinc finger protein 337)
- BBX (BBX high mobility group box domain containing)
- ALKAL2 (ALK and LTK ligand 2)
- AKT1S1 (AKT1 substrate 1)
- C19orf44 (chromosome 19 open reading frame 44)
- RECQL (RecQ like helicase)
- PTTG1IP (PTTG1 interacting protein)
- FADS2 (fatty acid desaturase 2)
- KICS2 (KICSTOR subunit 2)
- TAC4 (tachykinin precursor 4)
- SMYD3 (SET and MYND domain containing 3)
- KPNA4 (karyopherin subunit alpha 4)
- IGFBP3 (insulin like growth factor binding protein 3)
- PLEKHA7 (pleckstrin homology domain containing A7)
- BTD (biotinidase)
- EHBP1 (EH domain binding protein 1)
